Gene set: EHPG-piperazine
Species: Homo sapiens
Database: Enrichr library LINCS L1000 Chem Pert Consensus Sigs
Set type: genes differentially expressed after treatment with a drug or compound
Resource: https://maayanlab.cloud/sigcom-lincs/#/Download

Up-regulated or higher (247):
TUBB6, KIF5C, LGALS1, TRIM14, RFNG, S100A6, SIX2, NKX2-1, GSTP1, NUP93, AQP3, IFI6, IL27RA, VPS28, BMP2, WSB2, LPP, DES, TRAF4, MAGEB2, SLC20A1, COL9A2, PALLD, MT1M, CSAD,
PRDX2, TENT5A, ACAT2, CDK6, DCXR, COL5A2, BAG1, NAB1, CSPG5, MYL6, MSLN, TATDN2, MXI1, GNAS, VCL, FERMT1, ADGRE5, AKR1C2, PDE3B, CDH19, EMP3, ARL6IP1, BCL11A, CALCA, MAGEA4,
IER2, PLAC8, MYT1, PDIA3, NFKBIB, ATP6AP1, MAP7, DNAJA3, HAL, PUF60, UNC13B, EGFL6, SERPINA3, REV3L, SIDT2, NT5DC2, MSMB, CPS1, VAMP8, SCAND1, LTBP3, TP63, NUDT4, NFATC3, PPP3CA,
GOLM1, SPARCL1, PMP2, SELE, ASCL1, TSPAN8, CTSK, ARID4B, OAT, AKAP12, NFIB, KLK3, PRKACB, BANK1, GTPBP8, BAALC, PDLIM3, DPYSL3, MGP, GM2A, TSPAN1, COLGALT2, CAPN2, JCHAIN, SUSD5,
RPN2, CEACAM6, MT1E, TMEM87A, RPS26, CPE, SHC1, SERPINF1, S100A2, COL10A1, RNFT2, FXYD3, GPM6A, VCP, MYCL, FASN, DOCK9, MAGEA11, MAGEA3, ATP5F1B, MT1G, LEF1, NAAA, CDH10, MUC4,
CCND2, TMT1A, KLK2, HSD17B12, IMPA2, CNPY2, SORD, CDC42, CST3, ACTA2, TACC2, IDH1, MYH11, BCHE, CLIC4, MT1H, SYNM, FABP7, ADGRG6, MT1HL1, RUFY3, KCNJ16, TKTL1, GPM6B, HOPX,
NR2F2, PARP12, SCRG1, FADS2, FANCG, TMEM100, KLHDC2, SLC4A4, ISG15, FEZ1, CA10, SPATS2L, ID3, BCAS1, MAP4K4, ALDH5A1, POSTN, CREB3, RGS17, SCG3, P2RY14, ODC1, TPM2, CTSE, PWP1,
LYST, SRPX, KCNK1, PSME4, GAS1, TAGLN, SPRY4, NOTCH2NLA, GPX7, ADRB2, AZGP1, SLC39A6, IFIT5, GALNT7, GSTA4, NR4A2, PDLIM4, ANXA6, PAX8, SOBP, KRT5, SPOCK2, HNRNPL, ANXA2, PARP8,
PRKX, GSTT2, SFRP1, PDE8B, MT1X, PLEKHB1, CBFB, CEBPA, COL11A1, SUPV3L1, ENTPD1, FST, MT2A, BPIFA1, MAOA, PTN, NTRK2, MAGEA6, WFDC1, TENM1, SFTPC, ETV1, SERPINB5, EDN1, MCAM,
GPX1, MAGEA1, EDNRA, CYC1, SERPINB9, EFR3A, IL6, CRELD2, HSPD1, ACTG2, PLA2G2A, IRS2, MT1F, HBB, IFI44L, PYGB, TPD52, PTPRZ1, NME4, MAGEA12, NCALD, PEBP1

Down-regulated or lower (244):
ACAA2, ADH1B, ADM, AK4, ANO3, ANPEP, ANXA4, APLP1, APOBEC3A, AREG, ARPP19, ARRB2, ASPH, ASS1, ATP6V1D, BCAP29, BET1, BICC1, C1GALT1, C1QA, C1QB, C1S, C3AR1, C5AR1, CA12,
CA2, CALB1, CAP2, CD14, CD163, CD300A, CD44, CD52, CDC42EP4, CDK1, CDKN2C, CERS6, CETN3, CFB, CHI3L1, CHST15, CITED2, CLEC2B, CLIC5, COMP, COX7A1, COXFA4L2, CRK, CTNND1, CXCL12,
CXCL14, CYP1B1, CYTIP, DAB2, DAPK1, DAXX, DCPH1, DEPTOR, DHCR24, DKK1, DLD, DNAJB1, DNAJB9, DUSP1, EFEMP1, EFHD1, EGR3, EMC2, EML1, ENO2, EPHB4, EPS8L2, EREG, ESR1, EXOC5,
F12, F2R, FCGR2A, FGFR3, FNBP1L, FOLR2, FUT8, FXYD2, FZD2, G0S2, GABRA2, GATA3, GATA6, GBE1, GHR, GLUL, GNG11, GOLPH3L, GOLT1B, GPHN, GPR88, GPRC5B, GRB14, HILPDA, HLX,
HNRNPH2, HOXD1, HPCA, HSPA12A, HSPA13, HSPA6, HSPB1, HSPH1, IER5, IFITM2, IFRD1, IGFBP6, IL32, ITGA2B, ITGAM, ITGB2, IVNS1ABP, JAK1, JCAD, JMJD6, KIF23, KYAT3, LACTB2, LAMB1, LAPTM4B,
LCN2, LDB2, LGALS4, LGALS9, LILRB2, LOX, LRIF1, LST1, MAFB, MAPK1IP1L, MAST3, MDK, MET, MFAP5, MGLL, MICU2, MKNK1, MMD, MMP9, MYO5C, MYRF, NCF4, NCK1, NETO2, NHERF1,
NPY1R, NRP1, ORC5, PAPSS2, PCCA, PDE2A, PDGFRB, PDP1, PDZK1, PDZK1IP1, PENK, PFDN4, PFKFB3, PIEZO2, PLAAT4, PLAGL1, PLBD1, PLK2, PLS3, PNMA2, PODXL, POLR1D, POLR2I, PPP1R1A, PRKAR2B,
PRKCA, PSMD4, PSTPIP2, PTGER3, PTGIS, PTRH2, RASGRP1, RBM3, RBP4, RBPMS, RECQL, REG1A, RESF1, RGS10, RIDA, RMND1, RNASE1, RNF167, RRS1, RTN3, S100A12, S100A7, S100A8, S100A9, SAMSN1,
SELENOP, SEMA3C, SIRPA, SIRT3, SLA, SLC12A8, SLPI, SPRY1, STC1, STC2, SUV39H1, TAX1BP3, TBC1D9B, TCEAL9, TEK, TFPI2, TGFBR2, THBS1, THOC7, THY1, TIMM9, TLK2, TMEM45A, TMOD3, TNFRSF11B,
TPBG, TPD52L1, TRAPPC6A, TRIP6, TRPS1, TSEN2, TSPAN4, TVP23B, TWIST1, UBE3B, UBQLN2, UTRN, VEGFA, VSIG4, WT1, YIPF5, ZNF146, ZNF226, ZNF277
